Organism: Homo sapiens
Source: CM4AI KOLF21J CRISPRi Gene Perturbation Atlas, Harmonizome

Up-regulated genes (191):
SPNS2, PPP1R14D, RD3, TTC16, TCP11X2, EFCAB3, TEX13B, DEFB108B, ODF2L, PCDHA3, ASIC4, MPIG6B, SHOX2, SLC15A5, TBX1, HMGXB4, OR2T8, CCL27, IL12A, HRC, IHO1, CD8B, LY6G6C, ATP5MK, ITGBL1,
TNIP3, UMOD, KIAA1210, H2BC5, SLC35E1, RNF222, LITAFD, NABP1, PCDHGA4, CAPN9, ADORA1, GOLGA6A, MESP1, SMYD1, TNS4, MAP1A, PML, GNG10, ATM, IGSF10, ZIC4, SELL, FIMP1, DEFB134, SSTR1,
PODN, CLDN9, ALOX15, DCAKD, IL17B, NFAM1, FKBP1C, PLEKHA1, CSAG2, OSR2, SLAMF6, TMEM270, UBA7, ANKRD34A, PIWIL3, EBF2, SLC51B, CALR3, PRDM12, TAS2R46, LRIG1, H3-7, PROK2, CAPS, ZFYVE19,
INHBE, HCRT, ZNF556, PGM5, MYO5A, CRAMP1, SOX1, TRAF2, CNNM1, SLC75A1, GNRH2, SPDYC, NR2C2AP, VEGFD, DEFB131B, LEP, UBE2U, PPEF2, SLC5A9, RTN4RL1, CPNE4, PIP4K2B, SMPX, FARP2, DNAH8,
ADH1C, CDK5R2, ORM1, P2RX3, ERLIN2, ATL2, AQP9, MRPL30, GREM1, RALGPS1, HYAL4, APOH, A3GALT2, NTRK2, RSPH10B, STAB1, GALNTL5, RSPO1, PXT1, PENK, IKBKE, TPSB2, TMEM40, C10orf53, C7orf57,
ALDH3B2, CFAP65, CFAP52, PDCL2, WNT7A, EP300, SUN3, CD14, H2BC3, MBOAT4, SLC14A2, YES1, IL12RB1, LRRC15, MIOX, BRAF, CD36, FMO1, KIAA0040, TIGD3, BMERB1, TOMM20, BATF2, CPA2, SP5,
MORN5, TFCP2, TRPM6, CBLN3, REN, SMIM5, LRRN4CL, MC5R, ACOT1, PABPC1L2A, ART1, SLC36A3, INF2, UPK3A, CD164, CCNO, FAM3D, TAS2R50, TAS2R1, SPO11, FAM170A, ZNF516, PCDHB1, CATSPER2, LOC124902436,
THRSP, MEIG1, LOC124905976, RGPD8, ERG28, ZFP57, FCGR2A, DNASE1L2, AMTN, CPSF6, PRTN3, PPY, PCDHGB3, PADI6, PNMA6F, SLC7A7

Silenced gene: BTBD17
